Organism: Homo sapiens
Source: Harmonizome dataset Carcinogenome Chemical Perturbation Carcinogenicity Signatures
Set type: small molecule perturbation
Association: gene-small molecule perturbation associations by differential expression of gene following small molecule perturbation
Measurement: gene expression by L1000 assay

Increased expression (31):
- TXNRD1 (thioredoxin reductase 1)
- GFOD1 (Gfo/Idh/MocA-like oxidoreductase domain containing 1)
- HYOU1 (hypoxia up-regulated 1)
- SSBP2 (single stranded DNA binding protein 2)
- STAP2 (signal transducing adaptor family member 2)
- GRB10 (growth factor receptor bound protein 10)
- FGFR4 (fibroblast growth factor receptor 4)
- SPAG4 (sperm associated antigen 4)
- NOTCH1 (notch receptor 1)
- ZNF432 (zinc finger protein 432)
- RAP1GAP (RAP1 GTPase activating protein)
- SLC37A4 (solute carrier family 37 member 4)
- WASHC5 (WASH complex subunit 5)
- GSTT1 (glutathione S-transferase theta 1)
- CASP2 (caspase 2)
- TRAPPC4 (trafficking protein particle complex subunit 4)
- ANO10 (anoctamin 10)
- EIF2S3 (eukaryotic translation initiation factor 2 subunit gamma)
- CXCR4 (C-X-C motif chemokine receptor 4)
- E2F2 (E2F transcription factor 2)
- EIF4H (eukaryotic translation initiation factor 4H)
- ADO (2-aminoethanethiol dioxygenase)
- COQ8A (coenzyme Q8A)
- PLCB4 (phospholipase C beta 4)
- CCT7 (chaperonin containing TCP1 subunit 7)
- KRT18 (keratin 18)
- AGR2 (anterior gradient 2, protein disulphide isomerase family member)
- FCER2 (Fc epsilon receptor II)
- RBBP5 (RB binding protein 5, histone lysine methyltransferase complex subunit)
- GPX3 (glutathione peroxidase 3)
- RPS25 (ribosomal protein S25)

Decreased expression (34):
- COG2 (component of oligomeric golgi complex 2)
- GTPBP8 (GTP binding protein 8)
- LDHD (lactate dehydrogenase D)
- KRT14 (keratin 14)
- SLC25A46 (solute carrier family 25 member 46)
- COQ9 (coenzyme Q9)
- CIAPIN1 (cytokine induced apoptosis inhibitor 1)
- CRYZL1 (crystallin zeta like 1)
- BASP1 (brain abundant membrane attached signal protein 1)
- TTC13 (tetratricopeptide repeat domain 13)
- PSME3IP1 (proteasome activator subunit 3 interacting protein 1)
- UNC119 (unc-119 lipid binding chaperone)
- SLC35A1 (solute carrier family 35 member A1)
- ALDH7A1 (aldehyde dehydrogenase 7 family member A1)
- NIPSNAP2 (nipsnap homolog 2)
- HCK (HCK proto-oncogene, Src family tyrosine kinase)
- HSPBAP1 (HSPB1 associated protein 1)
- LAIR2 (leukocyte associated immunoglobulin like receptor 2)
- CDC7 (cell division cycle 7)
- ANXA1 (annexin A1)
- TCIRG1 (T cell immune regulator 1, ATPase H+ transporting V0 subunit a3)
- TES (testin LIM domain protein)
- SH2D2A (SH2 domain containing 2A)
- PLSCR4 (phospholipid scramblase 4)
- TCEAL9 (transcription elongation factor A like 9)
- CAV2 (caveolin 2)
- GALT (galactose-1-phosphate uridylyltransferase)
- IL11RA (interleukin 11 receptor subunit alpha)
- SLC35A5 (solute carrier family 35 member A5)
- ZNHIT6 (zinc finger HIT-type containing 6)
- MAN1C1 (mannosidase alpha class 1C member 1)
- MGST3 (microsomal glutathione S-transferase 3)
- COG5 (component of oligomeric golgi complex 5)
- DUS4L (dihydrouridine synthase 4 like)

Gene set: CRCGN017_MCF10A.TP53.M_24H:L24
sulforaphane 10.87 um perturbation at 24 h in MCF10A.TP53.M (Carcinogenome)
